Gene set: PCDHB6
Species: Homo sapiens
Database: Harmonizome dataset CM4AI KOLF21J CRISPRi Gene Perturbation Atlas
Description: protocadherin beta 6. This gene is a member of the protocadherin beta gene cluster, one of three related gene clusters tandemly linked on chromosome five. The gene clusters demonstrate an unusual genomic organization similar to that of B-cell and T-cell receptor gene clusters. Unlike the alpha and gamma clusters, the transcripts from these genes do not share common 3' exons. These neural cadherin-like cell adhesion proteins are integral plasma membrane proteins that most likely play a critical role in the establishment and function of specific cell-cell neural connections. Alternative splicing results in multiple transcript variants. [provided by RefSeq, Dec 2014] (NCBI Entrez Gene Database, 56130)
Set type: gene perturbation
Association: gene-gene perturbation associations by differential expression of gene A following perturbation of gene B
Measurement: gene expression by RNA-seq

Increased expression (228):
TXLNB, CLEC19A, SLC25A41, TMEM100, MTTP, PAX4, SLC22A13, CD300A, RSPO3, MFAP4, GIMAP8, SIRPB1, UNC13C, SLC6A4, ZNF492, MS4A4A, ALOX15, SPINK6, SLC16A11, CABP4, BTC, AKR1C2, OSGIN1, TRIM74, BHLHE40,
UBA7, CAPS, CHD1L, CHRNA10, NR4A3, RAMP1, DDX53, RNASEL, PCDHGA12, IL23R, PRSS27, ATOH7, ATOH1, OXCT2, OR6A2, TTLL8, FABP12, ACVRL1, MEIKIN, NEUROG3, SHE, HBZ, B3GNT9, HRG, PNMA6F,
DNAAF8, MYOCOS, STING1, H2BC1, GOLGA6L7, HAO1, GBP6, OPRM1, LOC107986837, ACSL5, KASH5, CABCOCO1, THSD8, SPMIP3, LOC128125822, ACP7, AKAIN1, GLYATL1B, STPG3, TMEM225B, ODAPH, RTL5, SPATA22, GATA3, SYT15,
TSGA10IP, TNFRSF18, GABRB2, SCARA5, SRL, CFHR1, SIX1, HLX, ENPP6, COL20A1, TMEM235, HAPLN2, MS4A5, LRRN4CL, PNPLA1, MTMR11, GTSF1, ZFP3, CCR9, CCDC121, SCN7A, SH3TC2, AGTR1, ZNF541, HSPB7,
PKDREJ, WDFY4, PRAM1, PLGLB2, AMER2, FITM1, PXT1, C11orf16, SLC47A2, MAB21L2, DEFB134, CRHR2, NUPR1, ZMYND15, GNG8, GOLGA6C, CT55, HSD17B13, CH25H, DQX1, RSPH10B2, KRTAP5-11, GFI1B, CCDC154, CLRN1,
RPA4, VAX2, CXCR2, F11, IL21R, LMOD3, IL19, CD27, TTC36, TGM4, EIF3A, HMGB4, ANGPTL6, CFAP126, LAMB3, NLRP1, VMO1, SIDT1, IRX4, CD36, CHST5, SLCO1C1, OR56A3, NCR3, LIME1,
TIPE2, UBXN10, SMIM1, CER1, ZCCHC18, LAMP5, KLK2, UTS2B, KCNH3, BIN2, TMEM45B, NT5DC4, SMIM17, ALLC, VAMP1, C5orf47, PTCH2, SLC9B1, SELENOH, SLC8A1, PLSCR1, TMEM223, PKM, NOX4, H1-5,
WDTC1, COQ6, ZBTB18, ZNF518A, IFI30, DNAH1, TTN, ZNF738, ACSBG2, BHLHE41, UBE2N, CDK9, PAN2, ADNP, PECR, MAP3K7CL, ARHGAP31, PTMA, PABIR1, MLANA, FASTK, ZNF888, NPAS1, AKAP8L, DUSP7,
OTX1, PYGM, CCDC73, GPR171, KCP, SPRR2F, THEM6, TSC2, FAM184B, PRELID3B, ATF2, MFHAS1, COA4, ZNF33A, ZNF570, H2BC4, G3BP2, ANKFY1, IRF2BP1, MRPL44, PARP4, ZBTB38, SPG11, ELMO1, TNFRSF1A,
CAMK4, MPC2, RPL22

Decreased expression (107):
CMYA5, PPM1K, NTNG2, MEDAG, CLDN1, ASB6, LMF1, HBEGF, PTPRR, DIPK1A, MYRF, ACOT12, SLC28A1, OTOGL, GABRG1, DSCAML1, UCP3, AHSG, CARD14, CACNB3, LONRF2, PCDHB12, LGR6, FAM90A1, PRB3,
SMIM36, ARL9, XIRP2, NMBR, IGSF22, SYT15B, TRIM58, HUS1B, FCRLB, PLSCR2, TEX46, CFAP52, TMEM255A, PTGDS, ERVFRD-1, CPT1A, MON1A, PSD, RBM42, SH2D2A, C1QTNF4, TEP1, ZNF567, CPS1, UBE2B,
TJP3, MASP2, CPSF6, FSIP2, AKAP8, SLC35D4, KLF11, PRICKLE3, SPINK2, DCAF17, NCBP1, CSAD, MTAP, HERPUD1, DDX55, CTTN, SLC8B1, PFKFB2, ZNF713, MAPK12, MARK4, C21orf91, ARL6IP5, CYB5D1, MELTF,
OR2A7, MYO3B, ATP12A, SSC5D, ATG9B, KMT2E, PANK2, ZIK1, CTXN1, LTBP4, ECD, USHBP1, CSMD2, LUZP1, ITPR1, SLC20A2, DRAM1, PPP1R3F, KCTD16, BCORL1, GPC4, TSHZ3, MSRA, EPS8, KCNH2,
ARSJ, LRRC42, AS3MT, ESS2, PPP1R18, GRM7, BTBD3
